Organism: Homo sapiens
Source: Enrichr library LINCS L1000 Chem Pert
Set type: genes differentially expressed after treatment with a drug or compound
Resource: https://clue.io/

Up-regulated or higher (150):
- ACTG1 (actin gamma 1)
- ADAM10 (ADAM metallopeptidase domain 10)
- ADAP1 (ArfGAP with dual PH domains 1)
- ADAP2 (ArfGAP with dual PH domains 2)
- ADCYAP1 (adenylate cyclase activating polypeptide 1)
- ADH5 (alcohol dehydrogenase 5 (class III), chi polypeptide)
- AGL (amylo-alpha-1,6-glucosidase and 4-alpha-glucanotransferase)
- AK2 (adenylate kinase 2)
- ALDH3A1 (aldehyde dehydrogenase 3 family member A1)
- ANP32A (acidic nuclear phosphoprotein 32 family member A)
- AP1M2 (adaptor related protein complex 1 subunit mu 2)
- APBB1 (amyloid beta precursor protein binding family B member 1)
- APEH (acylaminoacyl-peptide hydrolase)
- APOE (apolipoprotein E)
- ARF6 (ARF GTPase 6)
- ARHGEF3 (Rho guanine nucleotide exchange factor 3)
- ARID1A (AT-rich interaction domain 1A)
- ASMT (acetylserotonin O-methyltransferase)
- ASRGL1 (asparaginase and isoaspartyl peptidase 1)
- ATF4 (activating transcription factor 4)
- ATP2B1 (ATPase plasma membrane Ca2+ transporting 1)
- ATP2C1 (ATPase secretory pathway Ca2+ transporting 1)
- ATRAID (all-trans retinoic acid induced differentiation factor)
- ATXN2L (ataxin 2 like)
- B9D2 (B9 domain containing 2)
- BCL2 (BCL2 apoptosis regulator)
- BCLAF1 (BCL2 associated transcription factor 1)
- BCR (BCR activator of RhoGEF and GTPase)
- BMP3 (bone morphogenetic protein 3)
- BTBD2 (BTB domain containing 2)
- BTF3P11 (basic transcription factor 3 pseudogene 11)
- C1QA (complement C1q A chain)
- C2CD5 (C2 calcium dependent domain containing 5)
- CA14 (carbonic anhydrase 14)
- CA4 (carbonic anhydrase 4)
- CACNG4 (calcium voltage-gated channel auxiliary subunit gamma 4)
- CACNG5 (calcium voltage-gated channel auxiliary subunit gamma 5)
- CAPRIN1 (cell cycle associated protein 1)
- CARMIL1 (capping protein regulator and myosin 1 linker 1)
- CASP1 (caspase 1)
- CAV2 (caveolin 2)
- CBLL1 (Cbl proto-oncogene like 1)
- CCDC22 (CCC complex scaffolding subunit CCDC22)
- CCL25 (C-C motif chemokine ligand 25)
- CCND1 (cyclin D1)
- CCR9 (C-C motif chemokine receptor 9)
- CD40 (CD40 molecule)
- CDC14A (cell division cycle 14A)
- CEP72 (centrosomal protein 72)
- CEP76 (centrosomal protein 76)
- CFAP410 (cilia and flagella associated protein 410)
- CFH (complement factor H)
- CHCHD7 (coiled-coil-helix-coiled-coil-helix domain containing 7)
- CHMP1B (charged multivesicular body protein 1B)
- CHRNA3 (cholinergic receptor nicotinic alpha 3 subunit)
- CHRNA9 (cholinergic receptor nicotinic alpha 9 subunit)
- CHRNG (cholinergic receptor nicotinic gamma subunit)
- CLCNKB (chloride voltage-gated channel Kb)
- CLDN7 (claudin 7)
- CNPY2 (canopy FGF signaling regulator 2)
- CNPY4 (canopy FGF signaling regulator 4)
- CNR1 (cannabinoid receptor 1)
- COBL (cordon-bleu WH2 repeat protein)
- COL19A1 (collagen type XIX alpha 1 chain)
- COL1A1 (collagen type I alpha 1 chain)
- COL8A2 (collagen type VIII alpha 2 chain)
- COPS3 (COP9 signalosome subunit 3)
- COPZ2 (coat protein complex I subunit zeta 2)
- CPD (carboxypeptidase D)
- CROCC (ciliary rootlet coiled-coil, rootletin)
- DAZAP2 (DAZ associated protein 2)
- DBH (dopamine beta-hydroxylase)
- DCAF10 (DDB1 and CUL4 associated factor 10)
- DCAF6 (DDB1 and CUL4 associated factor 6)
- DDIT4 (DNA damage inducible transcript 4)
- DNAJC6 (DnaJ heat shock protein family (Hsp40) member C6)
- DPM2 (dolichyl-phosphate mannosyltransferase subunit 2, regulatory)
- DPY19L1 (dpy-19 like C-mannosyltransferase 1)
- DRD2 (dopamine receptor D2)
- EDEM2 (ER degradation enhancing alpha-mannosidase like protein 2)
- ELAVL1 (ELAV like RNA binding protein 1)
- EMC7 (ER membrane protein complex subunit 7)
- EPHA3 (EPH receptor A3)
- EPHA7 (EPH receptor A7)
- ESD (esterase D)
- EZH2 (enhancer of zeste 2 polycomb repressive complex 2 subunit)
- FBXL12 (F-box and leucine rich repeat protein 12)
- FBXO9 (F-box protein 9)
- FERRY3 (FERRY endosomal RAB5 effector complex subunit 3)
- FGF5 (fibroblast growth factor 5)
- GAA (alpha glucosidase)
- GAPDH (glyceraldehyde-3-phosphate dehydrogenase)
- GCAT (glycine C-acetyltransferase)
- GLP2R (glucagon like peptide 2 receptor)
- GLUL (glutamate-ammonia ligase)
- GPD2 (glycerol-3-phosphate dehydrogenase 2)
- GPR22 (G protein-coupled receptor 22)
- GTPBP1 (GTP binding protein 1)
- GULP1 (GULP PTB domain containing engulfment adaptor 1)
- H3C11 (H3 clustered histone 11)
- HAS1 (hyaluronan synthase 1)
- HAUS5 (HAUS augmin like complex subunit 5)
- HCFC2 (host cell factor C2)
- HEBP1 (heme binding protein 1)
- HEMK1 (HemK methyltransferase 1, mitochondrial release factors N(5)-glutamine)
- HIRA (histone cell cycle regulator)
- HLF (HLF transcription factor, PAR bZIP family member)
- HLTF (helicase like transcription factor)
- HNF4G (hepatocyte nuclear factor 4 gamma)
- HOMER2 (homer scaffold protein 2)
- HRC (histidine rich calcium binding protein)
- HSD17B11 (hydroxysteroid 17-beta dehydrogenase 11)
- IFNGR1 (interferon gamma receptor 1)
- INHBE (inhibin subunit beta E)
- ITGA4 (integrin subunit alpha 4)
- JPT2 (Jupiter microtubule associated homolog 2)
- JUN (Jun proto-oncogene, AP-1 transcription factor subunit)
- KIF5C (kinesin family member 5C)
- LAP3 (leucine aminopeptidase 3)
- MAIP1 (matrix AAA peptidase interacting protein 1)
- MNAT1 (MNAT1 component of CDK activating kinase)
- MPC2 (mitochondrial pyruvate carrier 2)
- MVB12B (multivesicular body subunit 12B)
- NOS3 (nitric oxide synthase 3)
- NPC1 (NPC intracellular cholesterol transporter 1)
- NR3C1 (nuclear receptor subfamily 3 group C member 1)
- NRF1 (nuclear respiratory factor 1)
- NUSAP1 (nucleolar and spindle associated protein 1)
- POU5F1P4 (POU class 5 homeobox 1 pseudogene 4)
- PPARG (peroxisome proliferator activated receptor gamma)
- PRCP (prolylcarboxypeptidase)
- PRKAG2 (protein kinase AMP-activated non-catalytic subunit gamma 2)
- PTGDR (prostaglandin D2 receptor)
- PTK2B (protein tyrosine kinase 2 beta)
- PWP1 (PWP1 homolog, endonuclein)
- RASGRP2 (RAS guanyl releasing protein 2)
- REEP5 (receptor accessory protein 5)
- REG1CP (regenerating family member 1 gamma, pseudogene)
- RHO (rhodopsin)
- SLC25A13 (solute carrier family 25 member 13)
- SNCA (synuclein alpha)
- STX1A (syntaxin 1A)
- STXBP2 (syntaxin binding protein 2)
- SYK (spleen associated tyrosine kinase)
- TCERG1 (transcription elongation regulator 1)
- TLCD3A (TLC domain containing 3A)
- TRIM13 (tripartite motif containing 13)
- UBE2C (ubiquitin conjugating enzyme E2 C)
- UBQLN2 (ubiquilin 2)
- VWA7 (von Willebrand factor A domain containing 7)

Down-regulated or lower (77):
LHCGR, ABHD2, LPGAT1, DPP6, GYG2, JMJD7, CACNA1I, AGER, ITCH, PPWD1, LMF2, BBLN, C14orf93, BCL6, DIO1, GTF2E1, BID, XBP1, ADAM5, ECEL1, PGGT1B, AUP1, KDELR2, MSH6, EVA1B,
PTPRF, APMAP, IL16, ANGPT2, COPB2, ATRX, SNHG20, ATP8B2, KCNK7, AP1S2, KCND3, TDRD3, AGPAT4, RXYLT1, CLU, ATP5MJ, AKTIP, AGGF1, API5, SATB1, TEAD3, DPF2, GRIA3, C8orf44, DUSP7,
EPRS1, ELAVL4, P2RY2, FLAD1, LAMA3, TMEM97, MIA2, GLRX, OR7A5, PGM1, KRIT1, LINC01565, CPOX, ARL1, ETF1, ENSA, CEP68, CYTH1, HIF1AN, SESN1, GCNT3, CCL18, EED, FGFR3, PPID,
GTF2E2, CDC27

Set: CPC006 A549 6H-curcubitacin i-10.0
